Organism: Homo sapiens
Source: Harmonizome dataset Carcinogenome Chemical Perturbation Carcinogenicity Signatures
Set type: small molecule perturbation
Association: gene-small molecule perturbation associations by differential expression of gene following small molecule perturbation
Measurement: gene expression by L1000 assay

Increased expression (40):
- LCN2 (lipocalin 2)
- HERC6 (HECT and RLD domain containing E3 ubiquitin protein ligase family member 6)
- ATP11B (ATPase phospholipid transporting 11B (putative))
- MAP7 (microtubule associated protein 7)
- ST3GAL5 (ST3 beta-galactoside alpha-2,3-sialyltransferase 5)
- PRR15L (proline rich 15 like)
- PRKCH (protein kinase C eta)
- CARMIL1 (capping protein regulator and myosin 1 linker 1)
- RRS1 (regulator of ribosome synthesis 1)
- STK10 (serine/threonine kinase 10)
- CBR3 (carbonyl reductase 3)
- LPAR2 (lysophosphatidic acid receptor 2)
- SORBS3 (sorbin and SH3 domain containing 3)
- GPER1 (G protein-coupled estrogen receptor 1)
- TIAM1 (TIAM Rac1 associated GEF 1)
- MAPKAPK5 (MAPK activated protein kinase 5)
- PARP1 (poly(ADP-ribose) polymerase 1)
- CTNNAL1 (catenin alpha like 1)
- TEX10 (testis expressed 10)
- CASC3 (CASC3 exon junction complex subunit)
- P4HA2 (prolyl 4-hydroxylase subunit alpha 2)
- CXCL2 (C-X-C motif chemokine ligand 2)
- IKZF1 (IKAROS family zinc finger 1)
- KDM5A (lysine demethylase 5A)
- EVL (Enah/Vasp-like)
- SNAP25 (synaptosome associated protein 25)
- JADE2 (jade family PHD finger 2)
- SFTPB (surfactant protein B)
- MYBL2 (MYB proto-oncogene like 2)
- CHN1 (chimerin 1)
- PTPN1 (protein tyrosine phosphatase non-receptor type 1)
- DDX42 (DEAD-box helicase 42)
- NPDC1 (neural proliferation, differentiation and control 1)
- PIK3R4 (phosphoinositide-3-kinase regulatory subunit 4)
- TLK2 (tousled like kinase 2)
- DDX10 (DEAD-box helicase 10)
- TBP (TATA-box binding protein)
- HLA-DRA (major histocompatibility complex, class II, DR alpha)
- CCL2 (C-C motif chemokine ligand 2)
- SAMD9 (sterile alpha motif domain containing 9)

Decreased expression (25):
CDKN1B, CCNB1, C2CD5, ZNF586, DHRS7, IARS2, GTPBP8, HERPUD1, YME1L1, PCNA, FGFR4, SCAND1, ST6GALNAC2, STMN1, HAT1, ZNF274, IDH1, FASTKD5, GNAS, KEAP1, CRYZ, PLA2G15, OXA1L, FOS, DERA

Set: CRCGN010_HEPG2_24H:F03
1-nitrosoazocane 5.27 um perturbation at 24 h in HEPG2 (Carcinogenome)
